Organism: Homo sapiens
Source: Harmonizome dataset LINCS L1000 CMAP Signatures of Differentially Expressed Genes for Small Molecules
Set type: small molecule perturbation
Association: gene-small molecule associations by differential expression of gene following small molecule perturbation
Measurement: gene expression by L1000 assay

Increased expression (135):
PARM1, COXFA4L2, PLBD1, CXCL8, HAPLN1, GPM6A, RAMP1, RRAGD, RPL31, EGR1, FGFR1, SPINK2, ENO2, SH2D1A, ZNF91, OVGP1, POLR2I, ADCY7, CD84, KCNMA1, GUSBP3, NUPR1, PTN, PTPRD, ANKRD36B,
EIF5A, GPNMB, ATP2B2, ICAM1, WIF1, TPD52, PSPH, NDRG1, CKB, ANO1, HMOX1, ALDH2, SERINC5, PSIP1, PCBP2, PTPRO, TMEM45A, SCD5, BBLN, CD24, ASPN, SEL1L3, SERPINA5, CLEC7A, ADD3,
A2M, RIOK3, MMP9, MXI1, P4HTM, ACP5, GOLGA8B, LEFTY1, DIRAS3, CTSZ, PODXL, TTC3, SUSD4, NR4A2, MDFIC, FABP1, ATP2B4, RABGAP1L, CTSS, ECM1, TMEM158, IDS, HLA-DQA1, KCMF1, PRKAR2B,
ADA2, STK38L, SERPINA3, OPHN1, MAGEA6, MAGEA3, IFI6, SV2A, GAP43, BSG, PPT1, TPMT, RGS5, XIST, GRN, CERS6, TSPAN7, ITFG1, MAN1A1, ATP10B, EPHX1, AZU1, IER3, IGFBP3, SCG5,
FTH1, GULP1, RBP1, STMN2, VAT1, GSTM3, CADM1, RASGRP1, BHLHE40, DAB2, MLLT11, CHI3L1, CTTN, ALDH5A1, ITPR1, FOSB, SNX10, CD302, CTSB, VNN1, CCL20, IL13RA2, ME1, LEF1, XPNPEP1,
ZIC1, MMP12, 1060P11.3, IGFBP2, NR4A1, CYB561, RAB11FIP1, STC1, IFITM1, LTBP1

Decreased expression (95):
SFN, CDKN1B, DNAJB1, NXN, JADE2, EAPP, CSTF1, NUP62, USP1, DDX3Y, LBR, CDCA4, HSPA8, SMAD3, ADRB2, BAG3, GAS1, TACSTD2, NRIP1, NOP16, CDC25A, DUSP6, MRPS12, PUF60, DKK1,
IDI1, GATA3, MARCKS, PELO, AURKA, EIF6, TSPYL5, TRAM2, ALDH3A1, TUBA4A, TGFBR3, KRT15, S100P, PCNA, CENPA, RAE1, KIF20A, FEN1, PNP, AHNAK2, KRT7, KAT6A, SUV39H1, DCLK1, ETV5,
GABRP, MAT2A, SCML1, AQP3, TMPO, NGDN, DDIT4, HSPH1, ZBTB16, MCL1, CYP1B1, NFIL3, KLK5, TRIAP1, KRT14, TRIM29, WEE1, PTX3, PLK1, SLC19A2, BASP1, IRS2, AHR, IFI16, LAMC1,
CCNB2, CCNA2, PDGFA, PXDN, RIN2, NOL11, NDC80, TXLNA, SLC38A2, RPS4Y1, DUSP4, NNMT, TACC2, BLCAP, DLGAP5, HMGCS1, TIPARP, IMP3, TGFBR2, ACOT9

Gene set: BRD-K19220233_JNK-9L_HME1_24_h_10_um
